PFN2
Homo sapiens, CM4AI KOLF21J CRISPRi Gene Perturbation Atlas, Harmonizome

Up-regulated genes (215):
ACO1, ACR, ADGRA1, ADRA1A, AKNAD1, AKR1B15, ALDH3B1, ALOXE3, APBB1IP, APOL4, AQP9, ARHGEF12, ARL5C, ARMCX5-GPRASP2, ASB5, ATP13A4, ATP6V1E1, BIRC7, BTC, BTN1A1, C17orf78, C20orf173, C2orf69, C5orf46, C8orf82,
CACNG1, CAGE1, CAPN9, CARD9, CBLIF, CCDC187, CD6, CDHR5, CDK1, CEBPE, CEP295NL, CER1, CES4A, CIDEA, CLNK, CNBP, CRHBP, CSGALNACT1, CYGB, CYP4F22, DAW1, DBX2, DCTN1, DENND10, DIO1,
DLX4, DMP1, DMRT1, DMRTB1, DNAAF1, ECM1, EMP2, ENTPD3, ERAP2, ERFL, EXOC3L4, FABP4, FHIT, FOLR1, FPR1, GALNT5, GCGR, GGTLC2, GJD2, GPR107, GPR146, GPR37L1, GSC, GSG1L, HEATR9,
HRCT1, HTR3B, IFT70A, IGSF9B, IL31RA, IL5RA, INSRR, INTS3, IRF5, IRF6, IRX5, ITGAD, ITGBL1, KBTBD12, KCNE1, KCNE4, KCNJ10, KIAA1755, KIN, KLLN, LBX2, LCN1, LOX, LPAR1, LRRC38,
LRRC71, LRRC73, LUZP4, MDN1, MEN1, MGAT4C, MIP, MORC1, MPHOSPH10, MS4A15, MSLN, MTF1, NAA40, NAT1, NCR3, NFKBIA, NFU1, NHLRC4, NLRP5, NOX1, NPBWR1, NSG2, NTRK1, NTSR2, NUAK1,
OCSTAMP, OR2A42, OR51I2, OR51M1, OR5B12, OR9Q1, OSR2, PATE1, PCDHGA7, PDIA2, PDK4, PFN4, PHOX2A, PKP1, POTEJ, PRPSAP2, PRR35, PRRT4, PRSS41, PRSS55, PSG1, PSTK, PTGER2, PTPRR, RASL11A,
RAX, REX1BD, RFX6, RNF183, ROPN1B, RREB1, RSPH10B2, RSU1, SAG, SCGN, SEC23IP, SERPINB8, SERPIND1, SFTPA1, SH2D1B, SH2D6, SKOR2, SLC36A3, SLC45A2, SLC9C2, SMIM23, SP100, SPAAR, SPHKAP, SPO11,
STRN4, SYNGR2, SYNJ2, SYTL4, TAP1, TAS1R2, TAS2R5, TDRD6, TFEC, THSD1, TM4SF20, TMEM121B, TMEM151A, TMEM176A, TMEM86A, TNFRSF6B, TNFSF15, TNIP3, TRIM31, TRIM55, TRPM8, TST, TTC24, TUBB8, TULP2,
TXLNB, TXNDC8, UCP1, USF1, USP17L7, USP44, VCL, WT1, ZBED6, ZGLP1, ZNF132, ZNF550, ZNF575, ZPLD1, ZSCAN4
